Organism: Mus musculus
Source: Enrichr library RNAseq Automatic GEO Signatures Mouse
Set type: genes differentially expressed between conditions of a GEO RNA-seq study

Up-regulated or higher (250):
Crtc3, Myrip, Epm2a, Fyb2, Duxbl1, Masp1, Pde4dip, Ftsj3, Kdm1a, Csnk1d, Gm43941, Gm12663, Amotl2, Inhba, Rev1, Rnf24, Ammecr1l, 6820431F20Rik, Etv6, Tent5a, Wasl, Tma16, Lypd1, Ppan, Syt13,
Sik3, Metap1d, Gm6733, Bmp2, Ankrd45, Tbx3, Gm15459, Notum, Ccr9, Crebzf, Stc1, Mmp3, Ttyh2, Pcdhb8, Gm4989, Llph, Ccdc162, Frmd4a, Dusp10, Eif4enif1, Sycp1, Slc30a1, Neto2, Ndst2, Serpina3k,
Camk1g, Rnf217, Lif, Scube1, Csgalnact1, Ing5, H6pd, Mpp7, Mmp10, Il11, Eaf1, Ptgs2, Zxdc, Spon1, Bcar3, Dnah7b, C2cd4a, Sgcd, Tmem144, Nrg1, Lrch3, Hba-a2, Foxj3, Srsf11, Brap,
Rassf8, Patl1, Rps2, Pip5k1a, Pfkfb4, Gabrb3, Usp53, Eno1, Stk25, Hr, Adamtsl1, Rpl3-ps1, Lmcd1, Marco, Ncapd2, F2r, Zfp46, Igsf9b, Xkr4, Rbm24, Ror2, Fam180a, Ano4, Bdkrb2, Usp1,
Hipk1, Clasp2, Rbsn, Rin1, Itgav, Tmeff1, Fam222b, Fmnl3, Mapk6, Sipa1l2, Prkab2, Desi2, Scaf8, Lancl3, Foxc2, Dnajc5, Sema6a, Sema7a, Hivep2, Rpl14-ps1, Mamld1, Cap2, Aff1, Col23a1, Hs6st1,
Zfp972, Hba-a1, Tfap2c, Cttnbp2nl, Senp5, Pcdh11x, Ptger3, S1pr1, Slco5a1, Dgkh, Gm21092, Slco4a1, Cenpe, Atxn2, Il12b, Gng12, Nav3, Arl4c, Gtf3c4, Thy1, Cbll1, Kpna2rt, Gm21769, Zfp729a, Ccn4,
Foxn2, Timp3, Dusp4, Ramp3, Arg2, Zfp189, Kazn, Mid1, Pcdh19, Atp7a, Adgra1, Dbr1, Magi3, Zfp472, Pogz, Kank4, Ipo7, Gcnt4, Sez6l, Raph1, Foxf1, Eml4, Zkscan5, Il1r1, Eif5al3-ps,
Cyth3, Supt16, Capza1-ps1, Plcxd2, Smurf2, Negr1, Tcf7, Gramd1b, Tspan5, Lef1, Rbm4, 2610005L07Rik, Prom1, Rps18, Nacc1, Spred1, Nr1d1, Gldn, Tslp, Hbb-bs, Gstp1, Vegfd, Cacul1, Ncoa4-ps, Ptpro,
Tead1, Sv2a, Polr3b, Pgr, Ccni, Igsf21, Sik2, Fzd1, Acvr1, Zfp263, Gm28438, Sec24b, Mctp2, Wdr77, Slc6a17, She, Kpna6, Mical2, Rgl2, Haspin, Zhx3, Kif4, Ints7, Oxtr, Dio2,
Kcne4, Nfia, Cyp1b1, Il1rl2, Stard13, Rnf26rt, Tnc, Abl2, Btbd10, Zbtb34, Smarca5-ps, Whrn, Mettl27, Gm5575, Rock2, Gfra1, Gm6483, Il2rb, Ppm1l, Msi2, Ring1, Pitpnc1, Bmp7, Tpk1, Faah

Down-regulated or lower (248):
1500011B03Rik Abcb1b Acaa1a Acad9 Ace Actn3 Adh5 Agr2 AI607873 Aifm1 Ang Ap2s1 Apod Apoe Ar Arl4d Atf3 Atp2c2 Atp6v0c-ps2 Bad Bckdhb Bcl3 Bst2 Ca2 CAAA01147332.1
Capza1 Ccl22 Ccnd1 Cd200r2 Cdh19 Cdk5rap1 Cept1 Ces1d Cisd1 Cldn15 Clic1 Cnmd Coa3 Col6a5 Cxcl10 Cxcl17 Cxcl9 Cyba D3Ertd751e Ddit3 Dennd10 Derl2 Dgcr6 Dlk1 Dram2
Dynlt1b Eci1 Eci3 Edem2 Eno1b Entpd8 Fam3d Fbxl3 Fh1 Fkbp2 Fkbp3 Fkbp4 Fmo3 Fos Gal Gbp2 Gbp2b Ggh Glo1 Glo1-ps Gm11868 Gm12250 Gm21970 Gm4353 Gm5530
Gm5835 Gm5886 Gm6166 Gm6368 Gm8730 Gng10 Gsta4 Guk1 H2-D1 H2-K1 H2-Q1 H2-Q2 H2-Q7 H2-T10 H2-T11-ps H2-T13 H2-T24 H2-T5 H2-T7 Hddc2 Hexa Hgsnat Hoxb13 Hsd17b11 Hspa5
Ifi27l2a Ifi35 Ifi44 Ifi47 Ifit1 Ifit1bl1 Ifit3 Ifit3b Ifitm3 Ift27 Iigp1c Irf7 Irf9 Irgm1 Irgm2 Isg15 Kbtbd3 Klf2 Klk1b22 Lgals3bp Lrat Lrrc26 Lsm7 Lxn Ly6e
Lysmd2 Fez1 Manf Mapk13 Mdh1 Mea1 Mesd Mif4gd Mndal Mrgprg Mrpl28 Mrpl34 Mrpl55 Mrps12 Mrps15 Mrps33 Mt1 Myd88 Naa10 Naip5 Nans Ncoa4 Ndufaf3 Ndufb10 Ndufb4
Ndufs7 Nlrc3 Nppc Nucb2 Oas1a Oas1g Oas2 Oasl1 Oasl2 Ormdl2 Oxnad1 Pam Phf11d Pigr Plac9 Plin3 Pllp Pnkp Pnp Polr3k Ppp1r1b Prmt2 Psmb10 Psmb8 Psmb9
Psmg2 Pmp22 Qprt Rabac1 Rars2 Rasd1 Rgs19 Rnaset2a Rnps1-ps Rorc Rpap3 Rps18-ps6 Rps2-ps10 Rsad2 Rtp4 Samhd1 Scg5 Sdf2l1 Sec11c Sec14l4 Serpinb1a Sft2d1rt Sfxn2 Sgsm3 Shisa3
Siral2 Sirt4 Slc25a17 Slc25a19 Slc30a7 Slc31a2 Slc35d2 Smr2l Sox9 Srp54b Ssna1 Ssr4 St13 STRA13 Suclg1 Tap1 Tbc1d17 Tbcb Tfpi2 Tfpt Tgtp1 Tlcd2 Tmem107 Tmem147 Tmem242
Tmem254 Tnfrsf14 Tnni2 Tnnt2 Trex1 Trf Tsc22d3 Tspan1 Tspan8 Ttll1 Tuba1a Tubb2a Txndc17 Ufsp2 Ugt1a1 Ugt2b34 Usp18 Vstm2a Wsb2-ps Xaf1 Yipf1 Zbp1 Zbtb8a

Gene list: Androgen Shh Responsive Diminishes GSE140823 1
Study: GSE140823
